Organism: Homo sapiens
Source: Harmonizome dataset CM4AI KOLF21J CRISPRi Gene Perturbation Atlas
Set type: gene perturbation
Association: gene-gene perturbation associations by differential expression of gene A following perturbation of gene B
Measurement: gene expression by RNA-seq

Increased expression (371):
COL8A2, USP51, PRRT3, ANO3, SEMA6D, ARMCX5, FUT2, STAT4, HIVEP3, ZNF526, ZSWIM8, MAGEA4, CST6, TFPI2, ARHGEF37, LIMCH1, FCGR2A, C1orf115, ABCD1, SEMA4G, PABPC5, CASKIN1, MYO1H, ZNF497, LASP1NB,
ZMYND15, IRAK2, GBA1, SORBS2, LOC124906010, UNC13C, CDK5RAP3, RXRB, TFR2, RARB, TIMP4, H2BC5, RTL8B, HTR2B, JAK3, APBA3, SLC27A3, SLC5A10, ADRB2, GPR155, ZFP57, TRIM15, SLC6A9, C1orf53, ADAMTS9,
SLC6A3, ADAMTS4, AKAP14, GPR162, CTRL, ALOX15, PPARG, CD200R1L, SLC35B3, DHDH, TRMT61A, PNMA2, C1orf146, TDRD1, MGARP, CCT6B, CLCN1, SLC28A2, KCNE5, KCNE1, RLN1, SUSD5, SYCE3, ROGDI, COLQ,
HLA-DRB1, ATOH1, ADH4, BMP1, OXTR, ADAMTSL4, SLC25A41, GSTM2, PTAFR, TIAM1, PSMC1, MUC5B, PTGES3L, IL17RC, CMYA5, DDR2, HECTD1, PRX, RAB3A, HECTD3, VAMP5, C11orf87, SLC26A11, SLC39A13, PARP9,
VCF2, YPEL2, LRRC75B, GPX7, FDXACB1, ZNF527, CLDN19, BNC1, GBGT1, TAF9B, RSPH4A, BATF3, APOBEC3G, BIK, TMEM40, RPN1, ZNF441, UCMA, FAAH, LINC02560, SAXO4, NPIPA6, NPIPB12, FYB2, MARCHF11,
CCNP, TAFA1, H4C2, CPLANE2, ODAD4, ABITRAM, TEDC1, CARMIL2, CAVIN2, JCAD, LSM11, PARVG, LYSMD1, CD48, TNFRSF1B, PYDC1, SERTAD4, WDR31, PLCXD2, C1QTNF2, HYI, ACOT6, COX7A1, SPSB1, ZMAT5,
TMEM144, COL20A1, RELL2, HCN4, NHLRC1, DUSP18, PNPLA7, SAMD14, DENND3, PP2D1, RBM48, ORC2, OPLAH, GLIPR1L1, CACNG2, PLEKHD1, ZNF25, RSPH14, LMF1, L1CAM, TFEB, KDELR2, NR5A1, ZGLP1, MAEL,
ACKR3, TAPBPL, ITLN2, NTSR1, TMEM187, PBXIP1, CRYBA4, ZMYND12, CYP19A1, ABCB1, KCNC1, GADD45B, SCN3B, MGAT5B, RASEF, SPTLC3, REEP1, CACNA2D4, NOS2, KCNJ14, FGF16, ZNF536, MYPOP, PLD6, LDLRAD4,
GH2, ARMCX6, FITM2, TRMT2A, KLK10, CCDC184, SIT1, ULK3, CTAGE9, DRD4, ZNF783, LCN2, JAKMIP1, JSRP1, ZFP14, KDM8, SLC11A1, HTR1E, CDH15, ZFPM2, IL40, FICD, CHMP1B, TGFB1I1, BAIAP3,
SPG11, EBF1, NFATC1, CLIC2, MYO3B, SSC5D, SLC14A1, PREX2, VWA2, GABRB1, HSD17B3, PLAC1, GALNT9, IL18R1, ARHGEF25, BCL6, RAMP3, TSPEAR, ANK1, CITED1, SAXO2, INSL6, MAGEL2, INSL3, RCN3,
IGFN1, MYL5, ADCY6, TBKBP1, TMC2, TRHR, CCDC175, DPYSL4, PDE11A, BEGAIN, CYP27B1, FBXL15, ZNF879, CXorf58, IKZF3, IKZF1, RSPH9, FXYD3, KRTAP13-4, FBN1, SPINT4, NRG4, POPDC3, DAPL1, OR14A2,
AOC1, WNT5B, CLN5, TNMD, TMEM215, AHSG, MMP19, IRX3, WNK4, CLUL1, SVOPL, ACADS, R3HDM1, XCR1, EFCAB12, NT5C1B, VPS39, RIBC2, AMPD2, MFAP2, EXOC7, POMZP3, NTN1, DSTYK, PCGF6,
MBTD1, TANC2, NDUFA9, MYSM1, NEXN, ZKSCAN8, H1-5, MFSD2A, GNL1, RCL1, FILIP1L, PEX13, AFG2A, USP36, ZFAND6, MARCKSL1, FBXO38, PCM1, CEP290, SLC31A1, MARK3, DDX6, MED15, H3-3A, MMS19,
UBR3, SGPL1, RBMS2, POP1, STX4, RPL22L1, SPATS2, ICE2, DYNC2H1, GLYATL2, DUS2, HSF2, MRPS21, LRRC20, ATG4D, ILKAP, GRPR, ZNF611, PITRM1, H2BC10, IL6R, ABLIM3, PPT2, MLPH, NEK5,
MAPT, PPOX, OSTF1, ZNF570, CD37, CLCN2, SLC7A10, MELTF, LPAR3, SSH2, STAC3, CDH12, ATP8A1, SNAI3, KLHDC8A, PPIL6, PHYH, MYLK3, SPTAN1, VPS13B, POLR2H

Decreased expression (204):
COMTD1, MAN1A1, URM1, RAMP2, CLTCL1, SLC39A3, NOL8, RMDN3, SRSF12, INTS11, THSD7B, ITPR1, CCDC40, MAP2K7, CYSTM1, B3GNT5, DRG2, FARS2, ETFRF1, MARF1, VEGFA, CFAP20DC, LETM1, SLC19A3, RTL10,
BAMBI, TIMP2, PDE3A, NTPCR, POFUT4, ALKBH5, GNPDA1, SLC67A2, PPP4C, E2F6, ZRANB2, CYB5R3, IMMT, ZBTB2, OSGIN2, SART1, MYG1, VAMP3, SCAF4, KPNA6, HNRNPL, ASB7, C1orf94, THOP1, ZNRF2,
C14orf93, ZNF827, ITFG2, MACROD2, EPHX3, GRN, SORBS3, RIOX1, IGHMBP2, RCC2, ZNF573, SMIM19, NRK, CORO2B, WDR5, TPGS1, TBC1D8B, CHEK1, PCSK1N, KLHL11, STPG2, NT5C, DCDC1, SLC26A8, MOCS3,
DACH2, NDST3, ECT2L, ZNF439, TFPT, FAM43B, CCDC181, SULT1A1, KITLG, GOLGA1, CNN1, SLCO4A1, TRAPPC2, EYA2, PRSS3, CLIC6, NDOR1, PSTPIP2, CDAN1, MMP14, SNORC, MT1E, ALKAL2, MRGPRF, METTL24,
TENT5A, KMT5A, H2BC9, COL5A1, LRRC45, GPA33, WHAMM, PXMP4, PELI3, TECTA, MISO1, TBC1D30, ADGRG5, C11orf65, RAB32, AGAP4, MEF2C, SUSD3, C19orf53, B3GALNT2, ZMYND8, COL9A3, SCD5, IFT46, CHMP4C,
NDRG4, ACAP1, ZNF384, ATP2B2, CAPRIN1, CEP170B, RNF113A, TOMM34, RIN2, FAM234B, ZNF571, SDCBP2, CHAC1, ZNF41, ADAMTS10, KCNMB3, RTEL1, LRRC37A, NPDC1, CXCL6, SNTG1, SH2D4A, NPFFR2, KIF1C, ZNF501,
SETMAR, KIF26B, ASNSD1, PORCN, LLGL1, NBPF19, SMAD9, FAM219A, PCYOX1L, SHISA2, ZNF692, RMP24, PPP2R1A, NRDC, ASS1, GPI, SENP3, MOB1B, GPHN, TRPM3, FAF1, ACVR1B, POLR2D, ZNF569, ZBTB11,
ABR, RNASET2, NUP188, PHTF2, KMT2E, DNM1, NIPSNAP2, FLOT2, SNRPD2, PPP6C, NHLRC2, ADAMTS14, PTPN5, TMEM254, PLBD1, ATPAF2, POLRMT, IL1RAP, ZFPM1, SPDL1, KDSR, MAP1LC3B, PTPRZ1, COMMD6, RPRD1B,
ACAD10, NAA15, PABPC1, GLI3

Gene list: SOCS4
suppressor of cytokine signaling 4. The protein encoded by this gene contains a SH2 domain and a SOCS BOX domain. The protein thus belongs to the suppressor of cytokine signaling (SOCS), also known as STAT-induced STAT inhibitor (SSI), protein family. SOCS family members are known to be cytokine-inducible negative regulators of cytokine signaling. Two alternatively spliced transcript variants encoding the same protein have been found for this gene. [provided by RefSeq, Jul 2008] (NCBI Entrez Gene Database, 122809)
